Organism: Homo sapiens
Source: Harmonizome dataset Carcinogenome Chemical Perturbation Carcinogenicity Signatures
Set type: small molecule perturbation
Association: gene-small molecule perturbation associations by differential expression of gene following small molecule perturbation
Measurement: gene expression by L1000 assay

Increased expression (27):
LCN2, ADRB2, STK10, CXCL2, TIAM1, SFTPB, CLPX, AMDHD2, INTS3, MYLK, INPP4B, MLLT11, PPP1R13B, CSK, RPP38, CIAO3, HERC6, CBR3, ABCC5, UBQLN2, STIMATE, BAD, IKZF1, HLA-DMA, DNAJC15,
PLSCR1, TXNL4B

Decreased expression (19):
LDHD TLCD3A TLR4 TP53BP2 C2CD5 DNAJA3 HMG20B CDC20 ARID5B IARS2 RALA WDR7 RFC2 ZNF586 PPP2R5E MAPK13 SNX11 ZSCAN26 RWDD2A

Gene list: CRCGN010_HEPG2_24H:K19
p,p'-dichlorodiphenyl sulfone 40.4 um perturbation at 24 h in HEPG2 (Carcinogenome)
